# Samples Umbilical Cord Cd34 GSE128910 1

Organism: Homo sapiens
Source: Enrichr library RNAseq Automatic GEO Signatures Human
Set type: genes differentially expressed between conditions of a GEO RNA-seq study

Up-regulated or higher (250):
AADAT, ABLIM1, ADAMTS10, ADAMTS3, ADGRG6, ADGRL1, ALDH7A1, AMOT, ANKRD13B, ANKS6, AP000344.4, APBB1, ARHGAP39, ARHGEF16, ARPP21, ATP6V0E2, ATXN10, AVP, B4GALNT4, BAALC, BCAT1, BEND4, BEX3, C1QTNF4, CA8,
CCDC181, CCDC28B, CD320, CD34, CDC14B, CDC42BPA, CENPV, CENPVL3, CHD5, CHRDL1, CHRM3, CLCN4, CLDN10, CLDN9, CLEC9A, CLGN, CMTM5, CNN3, CRABP1, CRHBP, CRYGD, CTHRC1, CTTNBP2, CYYR1, DIPK1B,
DLK1, DNM1, DPH5, DPM3, DSG2, DTX3, DYNLT2B, EFCC1, EFNA1, EIF4EBP1, ELN, ENDOD1, EPHB4, ESAM, ETV1, EVA1C, FAM171A1, FAM178B, FAM184A, FBLN1, FBLN2, FBLN5, FGD5, FHL1, FHL2,
FKBP10, FLNC, FOXJ1, FREM1, FSD1, FSTL1, GAMT, GGTA1P, GLRB, GNAI1, GNG11, GP1BB, GP9, GRAP2, H2AC25, HEMGN, HFM1, HMGA2, HOOK1, HPGDS, HSPB6, ICAM4, IGF2BP1, IGF2BP3, IGHD,
IL12RB2, IQCJ-SCHIP1, KCNG2, KCNH2, KCTD15, KHDRBS3, KIRREL1, KLF1, KLF12, KLRG2, KRT1, LDB2, LDOC1, LEF1, LHX6, LIN28B, LIPE, LLNLF-173C4.2, LMO4, MACROD1, MAGEE1, MAGI1, MAP7D2, MCF2L, MCUB,
MFAP2, MFAP4, MGAT3, MINPP1, MLLT3, MPDZ, MPL, MRPL45, MYCT1, MYEF2, MYH10, MYL4, MYL6B, NALF2, NAP1L3, NFATC4, NFIA, NFIB, NKAIN2, NOG, NPDC1, NPM3, NRGN, NUDT10, NUDT11,
NUP62CL, ODAD2, OXT, PAFAH1B3, PAWR, PBX1, PCYT1B, PDE1A, PEAR1, PEG3, PFKM, PGAP4, PHKA1, PIMREG, PKIA, PLCB4, PLCH1, PLOD2, PLS3, PLSCR4, PNMT, PODXL2, PPP1R14A, PROM1, PRRT3,
PRSS23, PRXL2A, PSAT1, PSIP1, PTDSS2, PTK2, PTPRD, PTPRM, PXDN, PXMP2, PYCR1, RAC3, RETREG1, RFLNA, RNF150, RPL14, RPL39L, RPL7A, RPS2, RPS2P5, RPS5, RPSA, RPUSD3, RTKN2, SALL2,
SAMD1, SAMD13, SERPINE2, SHANK3, SHD, SHMT2, SLAIN1, SLC10A4, SLC22A17, SLC27A5, SLC4A4, SLC7A3, SMAGP, SMIM45, SMO, SNAP25, SPARC, SPINDOC, SPOCK3, SPTBN2, ST7, STAC, STAP1, SUGCT, SVOPL,
SYCP2L, SYDE1, TAL1, TBXA2R, TERT, THRB, THY1, TIMM9, TMEM117, TMEM163, TMEM204, TMEM72, TMIGD2, TPTEP1, TRH, TSEN15, TUBB4A, TUSC1, UCHL1, WDR18, YBX2, ZAP70, ZNF835, ZNF853, ZNF883

Down-regulated or lower (250):
RAB11FIP1, FBXL5, MAP3K2, HLA-B, PIK3R6, ZNF516, TYROBP, ZNF117, NBPF19, EDEM1, TPP1, ATP6V1B2, C1RL, CDC42SE1, NPTX1, ITPR2, H4C9, TXNDC11, MKNK1, SPPL2A, LYST, TSPAN31, GADD45B, JKAMP, ANKRD12,
LAMP2, PHTF2, NLRP3, NDRG1, EFR3A, IRF7, SKAP2, ZMAT3, TAX1BP1, CCL5, SORT1, MORC3, FOSB, RBMS1, ELL2, LATS2, SAMD9L, TRAPPC8, EHBP1L1, LITAF, TANGO2, PRRG4, PTAFR, EBLN2, ZDHHC7,
SOCS3, HAPSTR1, TMEM9B, RP11-12A2.1, MVP, HLA-F, ARSA, GCH1, HIP1, ACVR1, MCL1, PHF11, ADAM8, SLC8B1, DCUN1D3, AGO4, IRF2BP2, CHPF2, PLEKHM1P1, REL, TMF1, RP11-353N4.5, TVP23B, NAGK, H2AC19,
UHMK1, BTG2, IGHA1, H2BC12, NXPE3, SQSTM1, BTN2A1, CYB5R4, NBR1, WSB2, APOL6, GOLGA8S, ADGRE2, PRKCD, NECAP2, FHIP1B, IRAK3, UFM1, SLC2A9, EVI2A, LAPTM4A, CGAS, B3GNT5, IDS, RHOQ,
AIFM2, UBA3, STK4, SP100, MPZL1, RASSF2, HTATIP2, ACSL1, NOD2, C18orf32, ADPRH, ATP10D, TTC21A, F11R, CYSLTR2, RBL2, AHR, RP11-927P21.5, IL1RAP, AC026150.6, WDR26, ARL6IP5, BAZ1A, CASP4, FAM124A,
CBX7, SPG11, CASP1, VPS26C, ALCAM, KLF13, BTG1, LTBR, RHBDF2, GRINA, PDCD1LG2, AP000769.1, DMXL2, CYTH1, UBE2W, CLMN, ZNF800, AC097374.2, PTPN1, BHLHE40, JUNB, CYLD, TMEM127, CARD6, PNRC1,
SFXN3, UNC119, TAP2, ADGRB1, APAF1, H2BC12L, ADGRG5, CTNS, ARID5A, FOSL2, AC010980.2, NCOA3, HIPK3, PTPRC, STX7, HOXA1, TMEM179B, STK17B, ZNF655, TMEM167B, CLN5, C6orf62, TLR2, LRRK1, DOP1B,
H4C14, DTX3L, STAM2, STX16, BCL3, A4GALT, PHC3, IFIT5, CRIP1, RNFT1, HLA-A, TEP1, TAP1, PURB, STAT6, TAPBP, RALGDS, DDX5, IFIH1, PARP14, PDCD1, ADAMTS14, MACROH2A2, LEPROT, TRAM1,
MAN2B2, SAT1, ANXA4, CAPN3, DAPP1, ADAM28, SQOR, MR1, STX4, RNF175, OSCAR, ENTPD4, ITPRIPL2, PTH2R, UEVLD, C5orf15, TRIM38, SLC6A6, CFLAR, FSD1L, ACBD5, RASGRF1, PLXNB2, CDC50A, RP2,
TUT7, CASZ1, IER5, AFTPH, TET2, MDM2, RC3H1, B2M, CCNL1, HLA-E, ADPGK, ATP6V0A1, ITGA5, CD68, VMP1, HLA-C, LIMS1, H4C15, RNASEL, HSD17B4, TRIM22, HCK, IL3RA, USP40, RASGRP3

Study: GSE128910
